PTK2B knockdown 96h PC3
Homo sapiens, Enrichr library L1000 Kinase and GPCR Perturbations

Set type: genes differentially expressed after knockdown, knockout, mutation or overexpression of the named gene
Resource: https://clue.io/

Up-regulated or higher (300):
CTIF, H2BC15, RPL7, KCNQ1, MBD2, SAFB, CYRIB, RPS6KA3, COL9A2, PAX3, MICU1, ACVR1B, ZNF185, ARPP19, SNX16, MAP1LC3C, WASL, RTF1, CACNG2, CAMK2A, PPP1R2C, GHR, WDR91, LRAT, PCDHGA10,
NEUROD4, MAP2K1, FOS, HDAC11, AMBRA1, RPS14, SAP30L-AS1, GRPEL1, HGSNAT, RERE, RPL6, TBCA, SNTG2, MKI67, GAD2, MMP1, AGTPBP1, SSX3, LINC03124, KCNQ2, DHRS1, WT1-AS, COX6B1, MON2, PDX1,
CROCC, PLA2G2E, TPSG1, CARD10, MRPL39, ANGEL1, ITIH4, EXTL1, MOSPD1, DNAJC9, DYRK1B, VAV3, GPATCH4, DENND2D, PDCD10, GRM8, SNX1, FSHB, PLA2G10, DYM, TRDMT1, HPS6, ZNF629, ZBED1, FRMD4A,
OSTM1, F11, SNHG3, MOGAT2, UFSP2, MRPS33, PRPF6, GOSR1, FUT4, DLG2, TRPC7, PIGV, DAPK2, LOC100507424, SPTSSA, MEGF6, ATP5MG, DRC11, LAT2, TBC1D2B, ST14, GSTO1, GBX1, ZBTB44, WNT16,
ACBD3, LCT, MYLIP, ACAT1, MPI, BCL2L2, ELOA2, CSNK1G3, PIEZO1, DKFZP434A062, GPRC5C, FOSL2, DENND6B, RARG, SERPINE1, CAPN1, BEST2, NDUFA2, UBR5, LOC145678, GSTP1, RNF8, GID8, ZNF771, MYO15B,
UBXN2B, RBMS2, KATNBL1, MED20, ABCB7, UQCRB, GPD1, RALY, FBXW4P1, EOLA2, NSD3, MAP2K5, ACOT11, MOB4, RASSF8, TCEA1, GRIA3, INSR, KRT19P2, PRF1, SLC22A11, TSC22D1, HAPLN2, PSMD10, ARHGAP26,
RMC1, CIC, EDC3, ADRB1, RPA1, ZNF467, IGFBP3, CRYBG3, CDK20, RGS14, PPARD, BAG5, RCAN3, RBM4, BICRA, GJA5, ETNK2, MPIG6B, AMH, MRPL35, SLC20A2, TAPT1, NXPH3, CYP2A7, CLEC4M,
PSG7, ABRAXAS2, TMEFF1, KHNYN, GAPDHS, CLCN7, MYO16, C22orf31, RABEP2, BAZ2B, COX4I1, PGS1, SMG8, RLBP1, MAT2B, EMSY, OR2B6, MINDY1, GJA4, SMG6, TRMT9B, DOCK9, KIF17, SSH1, INSIG1,
RAP1GAP, ATP2B3, LEMD3, HOXD3, CD209, SIRT5, SIVA1, CLCNKB, RPGR, SNRPD2, VPS26A, NFIX, ASS1, UBR2, DIPK2B, RBM26, REM1, RPA4, RAB40AL, SLC9A5, GNA15, SCNN1A, AGRP, SMO, SLC16A5,
PSMB1, RASA3, S100A8, DCAF13, UBE2B, TEX28, AQR, RHEB, ALOX15, ASNSD1, MSMO1, IGHG1, MYO10, RSL24D1, KCTD14, CHN2, SRSF5, TRIM23, SLC66A3, ZC3H11A, LARP1, CD4, SOX21, GJC2, CCDC69,
TAF4, ABCC9, RNF138, XCR1, TBL1Y, KCNC3, TMEM50A, ASB7, OCA2, LOC284244, RANBP9, KRT38, PCDHGA3, EP300, OSTF1, CNOT8, ZFHX2, GTF3C1, VPS13C, LAMA2, WWP2, MECP2, AHR, SNCG, SPINK4,
CEP152, CRIP1, TMSB4Y, FAM215A, N4BP2L2-IT2, KLF6, OTUD3, FBXW11, GRIN2D, GPR12, C11orf71, SLC9A3, ELMO3, CTCF, MZT2B, ADRA2C, ATP9A, MAMLD1, STK25, BIN3, ZNF76, BMP3, ENOX2, SPARC, EXT2

Down-regulated or lower (300):
ABCC4, ACP1, ACR, ADAM18, ADCY10, AFDN, AFF3, AGFG2, ALDH3B2, AMELY, ANAPC13, AP3B1, ARID3A, ARID3B, ATP2C1, ATP5IF1, ATP5MC2, ATXN10, AURKA, AURKC, B4GALT7, BCL2, BIRC7, BLCAP, BNC2,
CALY, CAMTA2, CBL, CCDC28B, CCDC33, CCL16, CCL17, CD180, CD2AP, CDC27, CENPN, CENPO, CFB, CHAC1, CHEK1, CHMP4A, CHPT1, CHRM2, CHRNE, CHRNG, CILK1, CLN3, CNN2, COA4, COG2,
CPNE7, CPSF4, CROT, CRYBB2, CTSD, CUL4B, CYLC1, CYLC2, CYP2A7P1, DAG1, DCAF17, DCAF4, DDC, DDX28, DEDD, DIPK1A, DKK3, DMC1, DNAJC13, DPY19L1P1, DSC1, DSCC1, DSTNP2, DYNLT1, DZIP3,
EEF1E1, EEF2KMT, ELAC2, EMC1, EPB41L4A-DT, EPO, EXOG, EYA3, FABP2, FAM162A, FAM163A, FBXL5, FGF18, FGF23, FGF5, FGF7, FOXA1, G3BP2, GABRG3, GABRQ, GAGE1, GDNF, GHRH, GJA8, GLI2,
GLRA1, GPATCH2, GPR37L1, GRIP1, GRM7, GTF2H4, H2AJ, H2AP, H2BC13, HCFC1, HCFC2, HTR4, HTR7P1, IBA57, ID2B, IFNA7, IGHA1, ILK, INSL6, INTS12, INTS3, JAK3, JMJD7, JPH2, KCNAB3,
KCNJ9, KCNK10, KIAA0040, KIAA0319, KLHL22, KLHL27, KRT83, KRT85, KRTAP2-4, LBX1, LDHAL6B, LFNG, LIN7A, LNPEP, LOC100131532, LOC100287483, LOC100287590, LRFN3, LRRC61, MAFK, MAPKAPK5, MCCC1, MFF, MLL4, MPPED1,
MROH9, MRPL28, MRPS31, MS4A5, MTNR1B, MYH13, MYH15, MYRF, MYT1, NAA15, NBR1, NEUROG2, NIN, NOL12, NOP14-AS1, NOS1AP, NPHP1, NPPC, NRSN2, NRTN, NUCB2, NUP88, OGFOD1, OPRD1, OR1F1,
OR1F2P, OR2J2, OR3A2, OR52A1, OR7E156P, OSGEPL1, OVOL2, OXCT1, PCDHA5, PCDHA6, PCDHB1, PCDHB8, PDHA2, PDSS2, PDZRN4, PGK2, PIDD1, PIP5K1C, PISD, PMS2P1, POLRMT, POMT2, PPP2R3B, PPP2R5A, PPP6R2,
PRKACG, PRKN, PRO2012, PROP1, PRR14, PRRG2, PSPH, PTPA, PTPN1, PURG, QRICH1, RAD51, RASA1, REEP2, RFX3, RHOBTB1, RIMBP2, RMI1, ROM1, RPAIN, RRP12, RTN4, RUVBL1, S1PR2, SACM1L,
SBNO1, SCLY, SCN9A, SEMG2, SETD4, SIDT1, SIM1, SKA1, SLC13A4, SLC22A13, SLC22A17, SLC25A42, SLC39A1, SLC39A2, SLC52A2, SLC6A2, SLC7A2, SMG7-AS1, SNTA1, SPATA1, SPATA31C2, SRPX2, STK16, SYCP1, SYT13,
TAF6L, TAS2R8, TBX19, TBX5, TBXAS1, TDRD1, TEAD4, TEDC2, THOC7, THPO, TIMM17A, TIMM9, TKFC, TMA7, TMC5, TMED10, TMEM50B, TMEM94, TNFRSF10D, TNFSF18, TNIP2, TNP2, TP53AIP1, TP73, TRAP1,
TRBV10-2, TREX2, TRGV5, TRIM10, TRMT61A, UNC93A, USP21, USP7, UTP14A, VARS1, VPS45, VPS54, WNT3, YIPF1, ZBTB22, ZC4H2, ZFP64, ZMYM4, ZNF174, ZNF207, ZNF234, ZNF639, ZNF764, ZNF79, ZP2
